# Up-regulated Genes In White Adipose Intestinal Tissue Of HD Q175 Mice PMID26900923

Organism: Homo sapiens
Source: Enrichr library HDSigDB Human 2021
Set type: gene signatures collected for Huntington's disease research
Resource: https://www.hdinhd.org/

Genes (45):
ABHD1, ABRAXAS1, ADD3, ANGEL2, ANKLE2, ARHGAP26, CCDC66, DARS1, DMAC2, GALNT11, GPR137C, ICE2, IGKV1-27, IGKV2-24, IGKV2-30, IGKV2-40, IGKV2D-24, IGKV2D-28, IGKV2D-30, IGKV4-1, IGKV5-2, IL5RA, INTS4, LILRA1, LILRA2,
LILRA3, LILRA4, LILRA6, LILRB1, LILRB2, LILRB5, MYH4, NRDC, POLR2B, PPM1E, PSPC1, SLC25A40, SLU7, SMC1A, SPICE1, SPIDR, SRBD1, TRAV23DV6, WDR5B, ZNF880

Study: PMID:26900923
